# CPC016 SKB 24H-ntncb hydrochloride-10.0

Organism: Homo sapiens
Source: Enrichr library LINCS L1000 Chem Pert
Set type: genes differentially expressed after treatment with a drug or compound
Resource: https://clue.io/

Up-regulated or higher (86):
AAGAB, ABHD5, ABL1, ADD3, ALDOA, ANAPC5, ARFGAP1, ARHGAP28, ARHGDIA, ART3, ASB4, ATP6AP2, ATXN2L, AURKA, BATF, BAZ2A, BRCA2, C14orf93, CA12, CACNA1D, CACYBP, CBFA2T2, CBLL1, CCL18, CD80,
CD84, CDK2, CHRDL1, CIZ1, CLDN18, CLEC1B, CLPX, CLTA, COL1A1, CR2, CRISP3, CRK, DIPK2B, DLGAP4, DLK2, DNAJC9, DPT, DSG2, DTL, EHD1, ELAVL4, EP400, EPRS1, ETS2, FBXO11,
FSHB, FSHR, GHR, GMNN, GNA11, GNB5, GNPAT, HSPA13, HUS1, KCNF1, KCNJ12, KCNK7, KDSR, KIAA0753, KLHL27, KPNA6, KRT84, MAP3K12, MSH6, MVB12B, NAXD, NOTCH1, PACRG, PGAM1, PLA2G2E,
PTPRA, PTPRF, RBM6, RFNG, RPL39L, SPP1, TMEM267, TMEM50A, TOR1A, ZNF287, ZNF365

Down-regulated or lower (47):
- PPIB (peptidylprolyl isomerase B)
- HBB (hemoglobin subunit beta)
- NSUN6 (NOP2/Sun RNA methyltransferase 6)
- CLIP1 (CAP-Gly domain containing linker protein 1)
- AMIGO2 (adhesion molecule with Ig like domain 2)
- CACNA1I (calcium voltage-gated channel subunit alpha1 I)
- IL22RA1 (interleukin 22 receptor subunit alpha 1)
- AKT1 (AKT serine/threonine kinase 1)
- PPIC (peptidylprolyl isomerase C)
- DDX10 (DEAD-box helicase 10)
- ITGB3BP (integrin subunit beta 3 binding protein)
- TIMM17B (translocase of inner mitochondrial membrane 17B)
- KNG1 (kininogen 1)
- PTPN13 (protein tyrosine phosphatase non-receptor type 13)
- MYL9 (myosin light chain 9)
- CCDC81 (coiled-coil domain containing 81)
- ALCAM (activated leukocyte cell adhesion molecule)
- IDUA (alpha-L-iduronidase)
- BAD (BCL2 associated agonist of cell death)
- CCNA1 (cyclin A1)
- PIGB (phosphatidylinositol glycan anchor biosynthesis class B)
- CHD7 (chromodomain helicase DNA binding protein 7)
- ATP8B4 (ATPase phospholipid transporting 8B4 (putative))
- CDKN2D (cyclin dependent kinase inhibitor 2D)
- HAX1 (HCLS1 associated protein X-1)
- GOLGB1 (golgin B1)
- NEU2 (neuraminidase 2)
- ACAP1 (ArfGAP with coiled-coil, ankyrin repeat and PH domains 1)
- ZFAND5 (zinc finger AN1-type containing 5)
- ADA (adenosine deaminase)
- IQCH (IQ motif containing H)
- CEP135 (centrosomal protein 135)
- ECPAS (Ecm29 proteasome adaptor and scaffold)
- ZNF821 (zinc finger protein 821)
- COPZ2 (coat protein complex I subunit zeta 2)
- GRIP2 (glutamate receptor interacting protein 2)
- PPID (peptidylprolyl isomerase D)
- ZNF862 (zinc finger protein 862)
- NPAS2 (neuronal PAS domain protein 2)
- NRF1 (nuclear respiratory factor 1)
- ATP5MJ (ATP synthase membrane subunit j)
- PLXNA1 (plexin A1)
- DENND2D (DENN domain containing 2D)
- DYRK1B (dual specificity tyrosine phosphorylation regulated kinase 1B)
- PRG4 (proteoglycan 4)
- NALF2 (NALCN channel auxiliary factor 2)
- B9D2 (B9 domain containing 2)
